Organism: Homo sapiens
Source: Enrichr library LINCS L1000 Chem Pert
Set type: genes differentially expressed after treatment with a drug or compound
Resource: https://clue.io/

Up-regulated or higher (170):
ABCA5, ACTN1, ADAMTS7, AIMP2, AK2, AKIRIN2-AS1, AKR1A1, AKR1B1, AMDHD2, ANGPTL2, ANKRD10, APMAP, APOE, APOO, AQP1, ARHGAP28, ARHGAP33, ARHGAP35, ARID1A, ARRB2, ASIC2, ATP11A, ATP1B2, ATP2B1, ATP5F1D,
ATP6V1C1, ATP6V1E1, AURKA, BAHCC1, BAP1, BATF, BAZ2A, BCL7A, BCLAF1, BIN1, BNIP3, C11orf71, C1QA, C1QB, CA12, CA14, CA4, CACNG4, CACNG5, CACYBP, CALY, CAPG, CAPN10, CARMIL1, CBFA2T2,
CCL25, CCND2, CCR9, CD44, CDC40, CEACAM1, CEP68, CETN1, CETN2, CFH, CHD8, CLCN7, CLU, COL10A1, COL1A1, COPZ2, CPLX2, CPS1, CPS1-IT1, CRISP1, CSNK2A1, CTBP1, CXCL13, CYSLTR2, CYTH1,
DCN, DDX28, DEPDC1, DGCR11, DHTKD1, DKK3, DPM2, DPYSL3, DPYSL4, DSG2, DTNA, DUSP5, EDA, EDEM3, EGFR, EN1, ENDOU, ENSA, EP400, EPPK1, EPS8L1, EVL, FAM149B1, FAM153A, FAM234B,
FBXW10B, FDFT1, FGF5, FRY, GABRA3, GCFC2, GLP2R, GNRHR, GPC1, GPR107, GPR22, GULP1, GZMA, HAVCR1, HDAC6, HEMK1, HIGD1B, HLF, HNF4G, HNRNPAB, HOMER2, HOXA1, HTR5A, IGFBP1, IL13RA1,
IL1R1, IL4R, IVNS1ABP, JPT2, KCTD5, KIF5C, LAP3, MIA2, MPIG6B, NABP1, NALF1, NAXD, NOS3, NOTCH1, ODAD2, OGFRL1, P4HA2, PGRMC1, PPIL2, PRKAG2, PTPRF, PWP1, RAC2, RAD50, RBM6,
REEP5, REG1CP, RGS10, SH3BP5, SLC37A4, SMC1A, SPAG7, SPEN, SUB1, TAF1A, TFPI, TMEM106C, TMEM156, TRAPPC11, UBQLN2, UTP14A, VWA7, XK, ZNF148, ZNF91

Down-regulated or lower (86):
- DDX47 (DEAD-box helicase 47)
- IFT74 (intraflagellar transport 74)
- ALDOA (aldolase, fructose-bisphosphate A)
- EGFR (epidermal growth factor receptor)
- CANT1 (calcium activated nucleotidase 1)
- CCNK (cyclin K)
- CTTN (cortactin)
- ELK4 (ETS transcription factor ELK4)
- CENPC (centromere protein C)
- ANKRD2 (ankyrin repeat domain 2)
- DNAI1 (dynein axonemal intermediate chain 1)
- CTSE (cathepsin E)
- TRPM3 (transient receptor potential cation channel subfamily M member 3)
- HFE (homeostatic iron regulator)
- CYP2E1 (cytochrome P450 family 2 subfamily E member 1)
- MELK (maternal embryonic leucine zipper kinase)
- CEP97 (centrosomal protein 97)
- ELAVL1 (ELAV like RNA binding protein 1)
- ZNF10 (zinc finger protein 10)
- IL17RC (interleukin 17 receptor C)
- ITPK1 (inositol-tetrakisphosphate 1-kinase)
- ATRN (attractin)
- COIL (coilin)
- CCL22 (C-C motif chemokine ligand 22)
- CRY2 (cryptochrome circadian regulator 2)
- STAT5B (signal transducer and activator of transcription 5B)
- TAT (tyrosine aminotransferase)
- HUNK (hormonally up-regulated Neu-associated kinase)
- GNPAT (glyceronephosphate O-acyltransferase)
- AP3S2 (adaptor related protein complex 3 subunit sigma 2)
- ETF1 (eukaryotic translation termination factor 1)
- CLEC1B (C-type lectin domain family 1 member B)
- PIK3R4 (phosphoinositide-3-kinase regulatory subunit 4)
- ACOT7 (acyl-CoA thioesterase 7)
- CHD3 (chromodomain helicase DNA binding protein 3)
- COG7 (component of oligomeric golgi complex 7)
- FAM53B (family with sequence similarity 53 member B)
- CD47 (CD47 molecule)
- LDLRAP1 (low density lipoprotein receptor adaptor protein 1)
- FGF14 (fibroblast growth factor 14)
- AAMDC (adipogenesis associated Mth938 domain containing)
- CSNK1A1 (casein kinase 1 alpha 1)
- CRYBB1 (crystallin beta B1)
- GUCA1A (guanylate cyclase activator 1A)
- SKIC2 (SKI2 subunit of superkiller complex)
- DAXX (death domain associated protein)
- BLMH (bleomycin hydrolase)
- HAMP (hepcidin antimicrobial peptide)
- CDK1 (cyclin dependent kinase 1)
- CASP3 (caspase 3)
- PPIA (peptidylprolyl isomerase A)
- ILF2 (interleukin enhancer binding factor 2)
- FHL1 (four and a half LIM domains 1)
- DMAC2L (distal membrane arm assembly component 2 like)
- ITGB4 (integrin subunit beta 4)
- NHLRC2 (NHL repeat containing 2)
- ANKRD27 (ankyrin repeat domain 27)
- NT5DC2 (5'-nucleotidase domain containing 2)
- JMJD7 (jumonji domain containing 7)
- ICAM3 (intercellular adhesion molecule 3)
- ADK (adenosine kinase)
- H2BC8 (H2B clustered histone 8)
- ACAA1 (acetyl-CoA acyltransferase 1)
- ADSL (adenylosuccinate lyase)
- GPX1 (glutathione peroxidase 1)
- ADRB3 (adrenoceptor beta 3)
- JMJD6 (jumonji domain containing 6, arginine demethylase and lysine hydroxylase)
- CDC27 (cell division cycle 27)
- GNPTAB (N-acetylglucosamine-1-phosphate transferase subunits alpha and beta)
- BTF3P11 (basic transcription factor 3 pseudogene 11)
- GDPD5 (glycerophosphodiester phosphodiesterase domain containing 5)
- GRID2 (glutamate ionotropic receptor delta type subunit 2)
- PPFIBP2 (PPFIB scaffold protein 2)
- GABPB1-IT1 (GABPB1 intronic transcript)
- ANK1 (ankyrin 1)
- CCDC25 (coiled-coil domain containing 25)
- PAK6 (p21 (RAC1) activated kinase 6)
- DSP (desmoplakin)
- RERGL (RERG like)
- TEAD3 (TEA domain transcription factor 3)
- EML3 (EMAP like 3)
- COASY (Coenzyme A synthase)
- TLK2 (tousled like kinase 2)
- STXBP2 (syntaxin binding protein 2)
- FAM135A (family with sequence similarity 135 member A)
- TIAM1 (TIAM Rac1 associated GEF 1)

Gene list: CPC018 HT29 6H-ouabain-10.0
